Organism: Homo sapiens
Source: Harmonizome dataset Carcinogenome Chemical Perturbation Carcinogenicity Signatures
Set type: small molecule perturbation
Association: gene-small molecule perturbation associations by differential expression of gene following small molecule perturbation
Measurement: gene expression by L1000 assay

Increased expression (12):
- AGR2 (anterior gradient 2, protein disulphide isomerase family member)
- HBA1 (hemoglobin subunit alpha 1)
- ARID5B (AT-rich interaction domain 5B)
- CXCL2 (C-X-C motif chemokine ligand 2)
- COMP (cartilage oligomeric matrix protein)
- KLHL9 (kelch like family member 9)
- DDX10 (DEAD-box helicase 10)
- SGCB (sarcoglycan beta)
- APOLD1 (apolipoprotein L domain containing 1)
- INPP4B (inositol polyphosphate-4-phosphatase type II B)
- SRC (SRC proto-oncogene, non-receptor tyrosine kinase)
- DHX40 (DEAH-box helicase 40)

Decreased expression (18):
- COG2 (component of oligomeric golgi complex 2)
- UFM1 (ubiquitin fold modifier 1)
- HSPA8 (heat shock protein family A (Hsp70) member 8)
- AKR7A2 (aldo-keto reductase family 7 member A2)
- PCCB (propionyl-CoA carboxylase subunit beta)
- ITGAE (integrin subunit alpha E)
- CHIC2 (cysteine rich hydrophobic domain 2)
- PUF60 (poly(U) binding splicing factor 60)
- G3BP1 (G3BP stress granule assembly factor 1)
- POLR2I (RNA polymerase II subunit I)
- RPS6KA1 (ribosomal protein S6 kinase A1)
- AKR7A3 (aldo-keto reductase family 7 member A3)
- P2RX5 (purinergic receptor P2X 5)
- ARID4B (AT-rich interaction domain 4B)
- MSMO1 (methylsterol monooxygenase 1)
- SCRIB (scribble planar cell polarity protein)
- C1QBP (complement C1q binding protein)
- CIAPIN1 (cytokine induced apoptosis inhibitor 1)

Gene set: CRCGN016_MCF10A.WT.HP_24H:L18
1,2-dichloropropane 11.03 um perturbation at 24 h in MCF10A.WT.HP (Carcinogenome)
